# NN-Dimethylformamide-700 mg/kg in Saline-Rat-Liver-0.25d

Organism: Rattus norvegicus
Source: Enrichr library DrugMatrix
Set type: genes differentially expressed in rat or human cells and tissues after a compound
Resource: https://ntp.niehs.nih.gov/drugmatrix/

Up-regulated or higher (286):
Pxmp2 Atp6ap2 Sod1 Sdcbp Tsc22d3 St3gal6 Cfi Ppm1f Ywhah RGD1561181 Plau Ugt2b15 Agt Btg2 Akap4 Rheb Rbm39 Ephx1 Gamt Slc37a4 Il6r Ndfip1 Bach1 Alas1 Rpl10a
Slc16a1 Pgcka1 Plg Dsp Timm23 Macroh2a1 Ctsh Aldh6a1 Hmox1 Rapgef5 Mfsd2a Rraga Glod5 Atp5mc2 Eci3 Pts Rida Slc25a3 Acat1 Pah Sult2a1 Pck1 Cyp3a23-3a1 Cyp1a2 Rps15
Dio1 Ivns1abp Ciapin1 Acta2 Rps19 Sephs2 Pet100 Cyp2c6 Ahcy Rpl10 Dpys Canx Rps11 Hp Ppp2ca Nqo1 Otc Col4a1 Sar1b Pecr Ang Dgat2 Atp5pb Rpl18 Gys2
Lamtor1 Spag9 Adora3 Zfp469 Ctsl Cnppd1 Use1 Sds C1qbp Tat Retreg1 Rps3a Zfp36 Icam1 Uqcrh Polg2 Hbs1l Fam111a Etf1 Thada Hprt1 Atp5mf Gclm Marchf6 Cdo1
Ubr4 Mtss1 Tm4sf4 Pgam1 Vps51 Cxcl1 Akr1c14 Cycs Tsc22d1 C4bpb Idi1 Scn4a Slc25a25 Nr0b2 Itih4 Pabir1 Cebpd Zfp354a Atp5mc3 Cp Atp5po Ifrd1 Tmed2 Rnaset2 Peli1
Slc40a1 Nrep Adh1c Ppif Slco1a1 Tmem256 Hmgn1 Cox5a Minpp1 Retsat Fh Nptxr Fabp7 Serp1 Mgst1 Itpa Tfrc Snrnp25 Itih3 Lurap1l Ptgr1 Pgrmc1 Pttg1ip Nr1i2 Gadd45a
Ier2 Cd3d Rbp1 Osbpl9 Mgat3 Tpsb2 Srsf5 Gck Apcs Selenop Nifk Depp1 Vegfa RGD1564906 Hmgcr Tpm4 Pccb Nudt4 Pigu Psma6 Rnf139 Asgr1 Selenow Sdc2 Tsku
Gstm1 Gsta3 Jtb Klf9 Chpt1 Lamp1 Tmcc2 Hsd17b2 Urah Slc2a2 Gch1 Tollip Gsta2 Ctsc Atp5mc1 Arl8b Cstb Nupr1 Psmd6 Rdh16 Nlgn2 Rack1 Mmp2 Serpina3n Klkb1 Hhex
Fth1 Ddx54 Aox1 Gnai3 Per1 Uqcrc2 Zfp189 Hadh Swi5 Spp2 Gdf15 Sik1 Hnrnpf Rps6 Gchfr Gdi2 Ghdc Raly Hspa8 Rpl32 Ppp3r1 Ndel1 Tob2 Ldhal1 Apoa5
Pon2 Cyp17a1 Rps8 Mrpl17 Dstn Fmo3 Cpt1a Tmed9 Ugdh Ldha Ttn Ces1c Npm1 Calm2 Bzw1 Slc20a1 Rpl23 Alas2 Cept1 Pdlim1 Acadm Adh4 Azgp1 Rpsa Dnajb9
Eif2s2 Enc1 Arf4 Xpo1 Med4 Pkp2 Prdx2 Auh A2m Ube2g2 Fgb Hmgcs1 Cyp7a1 Popdc2 Maob Apoa1 Slc25a33 Abcc2 Tpt1 Slc38a2 Banf1 Gk S100b Acox1 RGD1565157
Hdip1 Cdc42 Crem Capn15 Fads1 Prph Pnrc1 Mrps35 Atp5f1c Gc

Down-regulated or lower (314):
Abcb11, Abcc6, Abhd14b, Abhd8, Acaa1b, Acaa2, Acads, Acadvl, Acly, Acox2, Acp2, Acsl1, Acsl4, Acy1, Adamtsl4, Adra2b, Akr1a1, Akr7a3, Alb, Aldh3a2, Amfr, Ammecr1l, Ankrd46, Anp32a, Apoa2,
Apoc1, Apoe, Arap1, Arhgap8, As3mt, Atp5f1a, Atp5f1d, Baat, Babam1, Bckdhb, Bri3, Bsg, Btf3, C13h1orf115, C18h18orf32, C1qc, C2, C4bpa, C9, Ca3, Carhsp1, Cavin2, Cavin3, Ccl6, Ccs,
Cd302, Cd74, Cdc50a, Cdh17, Cdv3l1, CES5, Churc1, Cib2, Cisd1, Cisd3, Clic2, Clp1, Clpx, Clu, Cmbl, Cmc1, Comt, Cope, Cops4, Copz1, Cox14, Cox7b, Cpb2, Cpq, Crb3,
Creg1, Csad, Cth, Cul3, Cxcl12, Cxcl9, Cxxc5, Cyb5a, Cyp2a2, Cyp2c11, Cyp2c22, Cyp2e1, Cyp2f4, Cyp3a18, Cyp51, Dcxr, Ddc, Dhrs1, Dlc1, Dmac1, Dnpep, Dram2, Dus1l, Dusp3, Echdc2,
Eef1b2, Egfr, Eif2s1, Emc3, Ethe1, F5, Fabp1, Fahd2a, Fasn, Fbxo9, Fbxw5, Fdft1, Fetub, Fkbp11, Fmo5, Ftcd, G0s2, Gbe1, Gldc, Glul, Glyatl2, Glyr1, Gnb1, Gnmt, Grhpr,
Grpel1, Gstt3, Gucy1b2, Haao, Hacl1, Hao2, Hfe, Hnrnpm, Hrg, Hrk, Hsd17b6, HSD3B, Hspa5, Hspe1, Isca2, Ivd, Kdm5b, Khk, Lage3, Ldhd, Lias, Lman1, LOC100125365, LOC120101643, Lrp1,
Ltap1, Macrod1, Map2k5, Map4k3, Mat2b, Mbd3, Mdh2, Mgat4b, Mpc1, Mpnd, Mrfap1, Mrpl15, Mrpl16, Mrpl28, Mrpl32, Mrps16, Mrps25, Mrps5, Mrps7, Msmo1, Mst1, Mtarc2, Myd88, Naxd, Ncl-ps1,
Ncln, Ndufb11, Ndufb8, Ndufs7, Nedd4, Nedd8, Nfe2l2, Nit1, Nnt, Nomo1, Nr1h4, Oas1k, Orm1, Ostf1, Pacc1, Pbld1, Pdcd6ip, Pdia5, Pemt, Pex19, Pfdn1, Pfdn5, Pitpnb, Pkig, Pklr,
Pmpca, Pmvk, Polr2c, Pon1, Ppa1, Ppp1ca, Ppp1r3c, Prdx4, Prelid1, Prkd3, Prodh2, Psma4, Psmb3, Psmb7, Psmc2, Psmd4, Puf60, Rab11a, Rab17, Rab5if, Rab6a, Rarres2, Rbbp6, Rbbp7, Rbis,
Rbm25l1, Rbm8a, Reep6, RGD1309362, Rnase4, Rnf10, Rpl39, Rpl6, Rps17, Rps20, RT1-Da, Scnm1, Sdf2l1, Sdhb, Sdhd, Sec63, Selenof, Serf2, Serpina10, Serpina11, Serpina3c, Serpina3m, Serpinb9, Serping1, Sert1,
Shfl, Slc10a1, Slc19a2, Slc22a18, Slc25a10, Slc31a2, Slc39a4, Slco2b1, Slpi, Smad5, Smarce1, Snw1, Sparc, Spcs3, Sqor, Stac3, Stap2, Stat2, Stmp1, Sult1a1, SULT1C1, Sult1e1, Sumo3, Tacr1, Taldo1,
Tbca, Tcea3, Tcp1, Tent2, Thnsl2, Thoc5, Timm10, Timm21, Timm8a1, Tmed7, Tmem150a, Tmem176a, Tmem205, Tmem223, Tmpo, Tprg1l, Trap1, Trappc2l, Tsen34, Tst, Ttc13, Tubb4b, Txn1, Txnip, Tyrobp,
Ube2l6, Ubl3, Ubqln4, Ugp2, Upb1, Uqcc2, Usp18, Usp3, Vkorc1, Vrk3, Vtn, Xirp1, Yipf1, Yrdc
